Gene set: MGS682 Human young adult vast lat male v female GSE25941
Species: Homo sapiens
Database: Enrichr library SysMyo Muscle Gene Sets
Study: GSE25941
Set type: genes differentially expressed in disease samples or models against controls
Resource: http://sys-myo.rhcloud.com/

Down-regulated or lower (123):
AC018647.3, ACO2, ACSS2, ACTN4, ADAMTSL4, ADCK1, ADCY10P1, ADGRD2, ALDH2, ALPK2, B4GALNT3, BMP4, C12orf75, CASC18, CBLN4, CDH18, CDKN1C, CHDH, CIB3, CKB, COL24A1, CRMA, DEPDC7, DUSP2, ECI2,
EIF1AX, EIF2S3, EIF3H, EMC9, EPS15L1, FBXO11, FCGR3B, FCGRT, FGF1, FTH1, GAREM2, GPR146, GPT2, HEBP1, HOXA13, HRK, IGDCC3, IGDCC4, IGLV6-57, IL18, ILK, INHBB, ITM2C, JPX, KDM6A,
KHDRBS3, LAYN, LDHB, LINC00880, LRP4, LZTR1, MALT1, MAOB, MAP1LC3C, MAP7D2, MASP1, MSH6, MSI1, MTARC1, MTERF3, MTHFD1, MYH6, MYH7, MYOM1, N4BP2L1, NOG, NOSTRIN, NPR2, NPY6RP, NUAK2,
OLFM4, PDLIM1, PKN1, PLBD1, PLD6, PPP2R2D, PRRT3-AS1, PUDP, PXDC1, PYGL, ROS1, RP11-184I16.4, RP11-395I6.3, RP11-736K20.6, RP5-1187M17.10, S100A8, SBF2-AS1, SELENBP1, SEMA4F, SHC2, SHC4, SHROOM1, SIGMAR1, SIM1, SIX2,
SLC16A7, SLC1A3, SLC22A4, SLC47A1, SMC1A, ST3GAL6, ST6GALNAC2, STS, SUGT1P1, SYT4, TBX1, TGM2, TMEM120A, TMOD2, TPRG1, TSIX, TSPO, TXLNG, USP9X, XIST, ZDHHC14, ZFX, ZNF711
